# Pim Kinase Hcc Xenograft GSE142871 1

Organism: Homo sapiens
Source: Enrichr library RNAseq Automatic GEO Signatures Human
Set type: genes differentially expressed between conditions of a GEO RNA-seq study

Up-regulated or higher (250):
NPIPB5 TXLNGY GGT8P HOXB3 AGER DMTF1 C5orf63 NBPF15 CTC-471F3.5 MYH1 TTLL3 EMC3-AS1 CDK11A YJU2B MAPK8IP3 PRPF38B SCX NRBP2 SYNGR4 NRDE2 KHDC4 NOL12 CYP2B7P HERC2P9 ADGB
AHSA2P MROH6 COL14A1 CLASRP WASH3P PCSK7 RP11-1212A22.4 SULT1B1 RP3-403A15.5 CLSTN3 CPNE7 TSSK3 CHTF18 RPL12P4 RP11-384K6.6 NPIPB4 AC027612.6 RP11-315D16.2 PRH1 PCNX2 ATXN3 RPRM PHYKPL GOLGA2P5 PILRB
TTC6 RPS12P26 LRRK1 SACK1E FOSL1 HES1 MT-ND6 CYP46A1 CYP4F12 SFI1 PNPLA7 MT-CO1 GABRE TMEM198B SNRNP35 SLC7A6 AGAP6 AXDND1 HERC2P2 AP000769.1 CLEC2D KIFC2 RBM6 CDK11B CCDC144A
ABHD14A-ACY1 MTRFR MSTO2P ANKRD36B RTEL1-TNFRSF6B MT-ATP6 LRGUK CCDC141 NOPCHAP1 SREK1 MTND5P10 VPS13A MTATP6P1 FBXO15 NPIPA1 CLK2 FNBP4 ZSCAN31 PSMG4 FABP5 RP11-231C14.4 ANKRD20A5P ABCC3 GCKR SLC38A6
RP11-561B11.2 RP13-104F24.3 CCDC57 LIME1 SNURF MTND2P28 GOLGA6L5P CALML4 LENG8 CENATAC MT-CYB NEIL1 CHD5 SAPCD1 LRRN4CL NBPF9 NEK8 LRRC37A2 RP11-313J2.1 MYLK3 POU2AF3 KCNK6 TAF1C GAPDHP44 MSH5-SAPCD1
AFG3L1P PNISR COL8A1 ZNF789 ANKRD18A CAMK2B RP11-206L10.2 TNNT3 HPX ADAM32 WDR90 GOLGA8A SRSF11 NPIPB3 PARP6 MYH4 CAPN12 CCDC80 CYP4F3 SLC5A2 LYAR INTU ZNF542P MYO15B CDKL5
FAM133B EID3 RP1-223H12.5 MTND4P12 LUC7L3 HSD11B2 CDC42BPG PLAAT2 BAIAP2L2 OSR2 MTRNR2L4 SACK1A MT-ND5 STX1A DLEC1 RBM25 MIPOL1 SCNN1A NKTR RHBDF1 THBS4 GABRP RP11-33O4.2 MT-ND2 AC008072.1
RASAL1 CCDC144BP RSKR RP13-104F24.1 SULT1A4 CDK5RAP3 SPSB2 AMY2B SPINK5 LTO1 SLC25A35 OR7E126P RCN3 ADH1C MT-ND4 ARHGAP33 NBPF12 SHC4 RP11-542C16.2 HYKK TUBB4A RP4-583P15.15 ZNF692 AC068279.3 CTC-459F4.6
FMO3 OLA1P3 LTB4R LCAT MYO7A NPIPB11 MEF2C ZFC3H1 OSBPL7 UPF3A FSIP2 PABPC1L LARP4P GOLGA8B AC093838.4 CH17-5A7.1 AC002398.9 NAPB OFD1 IQCN RAB11FIP1P1 ZNF10 RP11-124L9.2 MSANTD2 ZNF585B
WASH6P RNASEK-C17orf49 FCRL5 PSG1 MPP3 ZNF37BP CPM PHACTR1 RP11-392E22.9 GCGR RP11-443P15.2 SZT2 BPIFB1 NPIPB15 ABCC2 MT-CO3 ABCA11P SPG7 HTR3B GOLGA6L9 MUC5AC RP11-452N17.1 EP400P1 CILP CACNB1

Down-regulated or lower (250):
AC005943.2 AC008522.1 ADM AGR2 AHSG AK4 AKAP12 AKAP7 AL513122.2 ALDOC ALOX5AP ANGPTL4 ANKRD30BL ANO6 APOL1 ARG2 ARHGEF6 ARLN ARRDC3 ATF5 BACE2 BBOX1 BCKDHA BDKRB2 BEND3
BIRC3 BLOC1S5-TXNDC5 BMAL2 BMP2 BNIP3 BNIP3L BTG1 C1R C1S C2CD4A C3 CA9 CALCR CALU CCL20 CCN4 CCNG2 CDC42EP4 CFB CITED2 CLEC2B CNKSR3 COQ5 CP CPOX
CPVL CSRNP1 CTAGE8 CTC-429P9.4 CTSO CTSS CX3CL1 CXCL1 CXCL3 CXCL5 CYP2J2 DCDC1 DEPP1 DIXDC1 DNAJB9 DOC2B DPYSL3 EFNA1 EFNA3 EGLN1 EGLN3 ERO1A FAM107B FAM13A FBXO32
FKBP9P1 FNDC3B FRRS1 FSCN1 FSTL3 FUNDC2 GAPDHP65 GASK1B GGN GIMAP5 GPER1 GPR107 GPX8 GRB10 H4C14 H4C8 HBP1 HCG4P5 HERC3 HEY1 HHLA2 HILPDA HLA-DRB1 HLA-DRB8 HSPA8
ICAM1 IER3 IFIH1 IGFBP1 IGFBP3 IL4I1 INSIG2 IRAK2 IRF1 IRS2 ISY1-RAB43 ITGA5 ITPR1 JMJD6 KCTD9 KLHL24 LAMB3 LAPTM4B LCP1 LGI4 LINC03040 LOX LOXL2 LSM12P1 MAFF
MAP7D2 MCHR1 MESP1 MEX3D MGAT5 MIMS1 MPZL2 MT1X N4BP3 NCOA7 NDE1 NDRG1 NEK6 NEURL3 NFIL3 NFKB1 NFKBIA NFKBIE NRSN1 OPTN OR2I1 OTUD1 P4HA1 PAPSS2 PDC
PDE2A PDGFB PDIA2 PGAM1 PGK1 PIGR PIGS PLA2G4A PLIN2 PLLP PLOD2 PLPP3 PPP1R15A PPP1R3B PPP1R3C PPP2R2A PRKD3 PSAP PSPH PTGS2 PTHLH PTPRR PYGL QSOX1 RAI14
RELB RNF144B RP11-229P13.27 RP11-468E2.2 RP11-512M8.5 RP11-572P18.1 RP11-903H12.5 RPS3AP6 RRAGD SAA2 SAMTOR SEC24A SELENOM SERPINA1 SERPINA3 SERPINE1 SH2B3 SH2D3C SHMT2 SLC11A2 SLC2A1 SLC2A3 SLC39A14 SLC5A3 SLCO2B1
SLFN5 SMO SORBS1 SPECC1L SRD5A3 STC2 SYT7 TAPBP TBL1XR1 TCIM TDP2 TF TFF3 TFRC TGFB1 TGM2 TIFA TK2 TLR3 TMCC1 TMEM141 TMEM263 TMEM265 TMEM37 TMEM45A
TNF TNFAIP3 TNFRSF10B TNFRSF1B TNFSF10 TNIP1 TNS1 TPI1 TRIM72 TTYH2 UBD UBE2F-SCLY UBE2L6 UBE2Z UNC13A UQCRFS1P1 VCAM1 VEGFA VNN2 VPS26A WDR48 ZC3H12A ZFP90 ZNF227 ZNF395

Study: GSE142871
